Organism: Homo sapiens
Source: Enrichr library LINCS L1000 Chem Pert
Set type: genes differentially expressed after treatment with a drug or compound
Resource: https://clue.io/

Up-regulated or higher (26):
KRT5 ELOC ADCY2 IL13RA1 AMZ2 AASS NOP14-AS1 C5 APC2 CRLF3 DTL BCL2L1 NPHP4 TERF2IP GORASP2 DCUN1D4 NR0B2 NR0B1 GGA2 CIB2 ITGB5 KIF5C PTK2B ZNF83 SMC1A
ZNF821

Down-regulated or lower (53):
- GHRHR (growth hormone releasing hormone receptor)
- ATP8B2 (ATPase phospholipid transporting 8B2)
- HEMK1 (HemK methyltransferase 1, mitochondrial release factors N(5)-glutamine)
- GABRA4 (gamma-aminobutyric acid type A receptor subunit alpha4)
- ATRAID (all-trans retinoic acid induced differentiation factor)
- APOBEC3A (apolipoprotein B mRNA editing enzyme catalytic subunit 3A)
- COX7A2 (cytochrome c oxidase subunit 7A2)
- AKR1C1 (aldo-keto reductase family 1 member C1)
- COL4A1 (collagen type IV alpha 1 chain)
- COPZ1 (coat protein complex I subunit zeta 1)
- ANGPT2 (angiopoietin 2)
- KIAA0319L (KIAA0319 like)
- CEACAM5 (CEA cell adhesion molecule 5)
- BCAT2 (branched chain amino acid transaminase 2)
- NRG1 (neuregulin 1)
- CRB1 (crumbs cell polarity complex component 1)
- CCDC40 (coiled-coil domain 40 molecular ruler complex subunit)
- ECPAS (Ecm29 proteasome adaptor and scaffold)
- CHN2 (chimerin 2)
- CHAC1 (ChaC glutathione specific gamma-glutamylcyclotransferase 1)
- BIRC5 (baculoviral IAP repeat containing 5)
- ADAM17 (ADAM metallopeptidase domain 17)
- ENPP1 (ectonucleotide pyrophosphatase/phosphodiesterase 1)
- COL16A1 (collagen type XVI alpha 1 chain)
- CCDC33 (coiled-coil domain containing 33)
- BMAL1 (basic helix-loop-helix ARNT like 1)
- COL11A1 (collagen type XI alpha 1 chain)
- CDK10 (cyclin dependent kinase 10)
- B4GALT7 (beta-1,4-galactosyltransferase 7)
- BNC2 (basonuclin zinc finger protein 2)
- ALDH9A1 (aldehyde dehydrogenase 9 family member A1)
- ACAA2 (acetyl-CoA acyltransferase 2)
- BAMBI (BMP and activin membrane bound inhibitor)
- KRAS (KRas proto-oncogene, GTPase)
- EBP (EBP cholestenol delta-isomerase)
- KYAT3 (kynurenine aminotransferase 3)
- CACNB1 (calcium voltage-gated channel auxiliary subunit beta 1)
- PMEPA1 (prostate transmembrane protein, androgen induced 1)
- CDC14B (cell division cycle 14B)
- ECEL1 (endothelin converting enzyme like 1)
- PPARD (peroxisome proliferator activated receptor delta)
- EHD1 (EH domain containing 1)
- HNRNPH2 (heterogeneous nuclear ribonucleoprotein H2)
- IGFALS (insulin like growth factor binding protein acid labile subunit)
- PRKCI (protein kinase C iota)
- COL10A1 (collagen type X alpha 1 chain)
- CLN3 (CLN3 lysosomal/endosomal transmembrane protein, battenin)
- CEP57 (centrosomal protein 57)
- PBX1 (PBX homeobox 1)
- ITGB4 (integrin subunit beta 4)
- ALDOA (aldolase, fructose-bisphosphate A)
- LINC01565 (long independently transcribed non-coding RNA 1565)
- CEP164 (centrosomal protein 164)

Gene list: CPC007 A375 6H-ncgc00188700-01-10.0
